Organism: Homo sapiens
Source: Harmonizome dataset NIBR DRUG-seq U2OS MoA Box Gene Expression Profiles
Set type: drug perturbation
Association: gene-drug perturbation associations by differential expression of gene following drug perturbation
Measurement: gene expression by RNA-seq

Decreased expression (3):
SARNP, SALL2, HAUS2

Gene set: BF-44-RX10_0.1uM
Dose=0.1uM, N-[1-(2-fluorophenyl)-2,3-dimethyl-5-oxopyrazol-4-yl]-12-(trifluoromethoxy)-3-oxa-4-azatricyclo[8.4.0.02,6]tetradeca-1(10),2(6),4,11,13-pentaene-5-carboxamide, SMAD-1 inhibitor;SMURF1 inhibitor targeting SMURF1 (Novartis, 118514606)
Link: https://pubchem.ncbi.nlm.nih.gov/compound/118514606
